Organism: Mus musculus
Source: Enrichr library RNAseq Automatic GEO Signatures Mouse
Set type: genes differentially expressed between conditions of a GEO RNA-seq study

Up-regulated or higher (250):
Npy2r, Psph, Glud1, Klhl28, Fjx1, Fdxr, Hapln1, Tmem176a, C77370, Dagla, Wnt7a, Sirt5, Sde2, Cldn10, Nkain2, Atp8a2, Cxcl14, Dgkb, Ccdc32, Slc25a33, Med22, Npas3, Wdr24, Cby1, Nyap1,
Ptk2b, Fkbpl, Suds3, Grp, Sesn1, Gfap, Gm11578, Sybu, Tvp23a, Naprt, Zfp189, Dio2, Tro, Zfp955a, Gm14418, Gabrg2, Mdga2, Cep85l, Rtl8a, Fads2, Armcx4, Bmpr1b, Rpa3, Gm45062, Fggy,
Btbd3, Lrp1b, Sema3e, Polr3g, Gvin-ps2, Zfp1003, Rnf121, Gvin1, H2-T24, Pkp2, Fam13c, Ccsap, Slc7a14, Gramd2b, Elmod3, Htra1, Gp1bb, Obi1, Bcl11b, Arhgap12, Akap19, Mettl22, Ephb6, Gdf1, Myh15,
Rap1gap, Prdx6, Zfp51, Lcat, Incenp, Dolpp1, Rps19bp1, Elp1, Alkbh7, Fgfr3, Lmo3, Rpl27-ps3, Mt1, Sash1, Zbed6, Mrps15, Cacna1i, Fabp7, Cenatac, Camta2, Pkia, Slc4a4, Mtln, Atp1a2, Rad17,
Scrg1, Syn2, Hacd2, Slc25a14, Crtac1, Il18, Bcan, Ctdsp1, Aqp4, Ing2, E130114P18Rik, Zfp40, Glmn, Pdhb, Id2, Neurod2, Thap6, Bgn, Gm20257, Mt2, Sstr1, Tyw3, Kcnc4, Fam171b, Fgf13,
Zfp354a, F3, Adrb1, Spag5, Itih3, Gm14288, Nxf1, Bbs5, Ttc33, Drd5, Nptx2, Pcdhb14, Rph3al, Pcsk5, Mthfd2l, Abca6, Ptpra, Pcdhga6, Ddx59, Lxn, Zfp28, B4gat1, B3galt2, Mplkip, Mmd2,
Cnr1, Ddah1, Hsd11b1, Tpmt, Tpm3-rs7, Pgam2, Bcl6, Tagln3, Tubgcp2, Pgm2, Pcdha5, Gm9790, Zfp719, Dkk3, Ttpa, Sh3gl2, Btbd17, Entpd2, Adgrg1, Tubb2a, Wdr83, Fam171a1, Mfap3l, S100a1, Inhba,
Zfp27, Ark2c, Lrrtm4, Emc9, Snupn, Nt5dc3, Gm7666, Ptpre, Kcnj9, Clip2, Steap3, Ammecr1l, Gimap8, Exosc6, Trim44, Camkk1, Coa4, Gm10145, Rab5if, Zfp968, Pxmp2, Scg3, C1ql1, Praf2, Metap1d,
Lgi4, Lrrc61, Gm10308, Rnf40, Chac2, Bdnf, Cyp7b1, Lrch1, Samd4, GM28048, Rasl10a, Hecw1, Gpr37l1, Daglb, Glrx, Kcnn2, Pgam5, Polr3h, Fxyd3, Gm10110, Ptprn, Sap30l, Dock1, Mgll, Hpca,
Mettl8, Olfm1, Gm10273, Fibcd1, Thada, Arl4d, Sdc4, Ppp1r1a, Aldoc, Ddx51, Zmat5, Hdac8, Thoc7, Gm14308, Tmc3, Ly75, Ddx20, Erc2, Dcaf4, Gm9797, Ino80e, Ints15, Iffo2, Caln1, Rab40b

Down-regulated or lower (250):
Pabir2, Syde2, Pxdc1, Mobp, Il1rapl2, Pes1, Arhgef5, Serpinb1a, Grm8, Slc25a13, Cog3, Ifitm3, Dnah2, Fbxo32, Prdx4, Bltp3b, Rttn, Ogn, Adamts20, Sema6a, Dnai7, Abl1, Gvin2, Gm6092, Acta2,
Kank2, Galnt2, Prkab1, Cfap43, Satb1, Mef2c, Nr1d1, Vrk2, Exph5, Rnf24, Gm7331, Cfap206, Cat, Rgs22, Rnf113a2, Scyl3, Pla2g4a, Lrrc78, Zswim8, Stard13, Slc35d2, Ybx3, Cabyr, Samd15, Enkur,
Rassf9, Myom1, Zfp1009, Tbc1d1, 1110059E24Rik, Wdr93, Fam13a, Slc66a3, Erbb3, Dynlt2b, Glcci1, Tsen15, Lrrc9, Myh11, Arhgap28, Emp1, Dcaf1, Noct, Dcdc2a, Ppp1r36, Cldn3, Plag1, Rgs1, Cln5, Dnajb2,
Cd44, Uggt2, Xrcc1, AW146154, Nup205, Pgap1, Drc1, Flna, Gm4204, Furin, Prrg1, Gm9762, Prrc1, Rpgr, Lipo2, Tsnaxip1, Meis1, Cntn4, Usp4, Eri2, Tmem141, Lrtm2, Rsph4a, Bmx, Enpp5,
Plcxd1, Bhmt, Lrrc28, Xpot, Unc13b, Poglut2, Ak7, Gpx3, Colec12, Cfap95, Myof, Efcc1, Drc11, Dync2h1, Akap14, Abca8a, Cobl, Hhip, Spaca9, Nudt7, Pir, Txnrd3, Zfp532, Lrrc46, Aebp1,
Abca4, Kcnj2, Gss, Zyx, Cpsf3, Slc17a6, BC051142, Bnip5, GM10721, Dnah7b, Palb2, Khsrp, Pcdha12, Bcas1, Bcor, Lyz2, Med14, Dcdc5, Pde3a, Rfwd3, Ccdc162, Flrt2, Cfap45, Ntn1, Stra6,
Pcdhgb2, 4930503L19Rik, Cep126, Hmgb1-ps2, Cdh12, Gm14410, Tcp11l2, Hspa12b, Hsdl1, Gvin4, Zic3, Pde4b, Fkbp11, Lekr1, Zfp125, Ptar1, Dnai1, Gm27029, Rsad2, Flt3l, Mamld1, Ppp1r17, Gcn1, Saxo2, Pi15,
Gm9892, GM10722, Sytl3, Speer4a3, Mrip-ps, Grb14, Bfsp2, GM10718, Zfp963, H2ac18, Zkscan17, Ercc1, Zfp947, 4932414N04Rik, Rpl19-ps11, Nudt6, Ulk3, Map3k13, Nfil3, Frmd3, Brms1, Ccdc71, Ccdc33, Stxbp2, Simc1,
Cdk18, Zfp982, Coq8b, Tm2d3, Pam16, Eef2k, RP23-389K5.5, Tango6, Pomc, GM10720, Grb10, 2300009A05Rik, Sgsm1, Epb41l4a, Nab1, Ankzf1, Fam216b, Cfap161, Fastk, Dnah5, Tmem273, Slc24a5, Fam47e, Rflna, BC026585,
Cc2d1b, Rftn1, Morn5, Xaf1, Tfpi, Micall1, Cfap65, Ttll6, Ppip5k2, Satb2, Mylk, Hdac9, Tle2, Dnase1l1, GM11518, Adat1, Syna, Slc60a1, Chpf2, Ccdc51, Hydin, Trim12c, Tmem86a, Kcnmb1, Zbtb46

Gene list: Idol Reduction Ameliorates Amyloidosis GSE142535 1
Study: GSE142535
